CPC012 PC3 24H-BRD-K74797618-10.0
Homo sapiens, Enrichr library LINCS L1000 Chem Pert

Set type: genes differentially expressed after treatment with a drug or compound
Resource: https://clue.io/

Up-regulated or higher (55):
CD44, TMEM97, ZNF586, PRCP, HADHA, CCKBR, RNGTT, P4HA2, HNF4G, GAPDH, DICER1, BSPRY, PPCDC, IMPG1, CCND2, WNT7A, BAP1, IGHM, POLD4, PRY, UBQLN2, TAF1A, HSP90B1, OR10H2, APOE,
MTMR7, CCDC59, MPIG6B, SMC1A, FOXC2, AKAP9, ADH5, NREP, AKAP8L, DPT, ANXA11, PTK2B, PHGDH, AK2, HSPH1, WSB2, MELK, LAP3, GYG2, ERG, LIMCH1, MAU2, ETV2, CYP2R1, CORO1A,
CCND3, C11orf71, AASS, MAP2K2, PKLR

Down-regulated or lower (53):
ACTB ADK AFF1 APC2 ARAP2 ASAP3 ASMT ASS1 ATXN7L1 BLK C2orf68 C2orf72 CACNB1 CALR CASP2 CCDC33 CCDC40 CDT1 CES3 CHD3 CLN3 CNOT7 CROCCP3 CSPG4 CSTF1
CTTN DCAF6 DCK DCP1A DLEC1 DUSP3 EFR3B EPRS1 FBXO11 FERMT2 FXYD6 FZD1 GABPB1-IT1 GFI1B GPR161 HFE IGSF3 IKBKB KIF14 KYAT3 LSR NUP133 PIN1 PSMG1 RETREG2
RPA2 TGFBR2 TRIM2
